# BA-16-AB67_1uM

Organism: Homo sapiens
Source: Harmonizome dataset NIBR DRUG-seq U2OS MoA Box Gene Expression Profiles
Set type: drug perturbation
Association: gene-drug perturbation associations by differential expression of gene following drug perturbation
Measurement: gene expression by RNA-seq

Dose=1uM, Repaglinide, Insulin Secretagogues targeting ABCC8 (Novartis, 65981)

Increased expression (4):
VIM, MYL6, SMAD5, RHOG

Decreased expression (1):
DDX28

Link: https://pubchem.ncbi.nlm.nih.gov/compound/65981
